Organism: Homo sapiens
Source: Enrichr library LINCS L1000 Chem Pert
Set type: genes differentially expressed after treatment with a drug or compound
Resource: https://clue.io/

Up-regulated or higher (74):
- C11ORF48
- KANSL1L (KAT8 regulatory NSL complex subunit 1 like)
- MTHFD2 (methylenetetrahydrofolate dehydrogenase (NADP+ dependent) 2, methenyltetrahydrofolate cyclohydrolase)
- BNC2 (basonuclin zinc finger protein 2)
- HSP90B1 (heat shock protein 90 beta family member 1)
- SYNGR3 (synaptogyrin 3)
- FAM149B1 (family with sequence similarity 149 member B1)
- LOXL1 (lysyl oxidase like 1)
- BAG4 (BAG cochaperone 4)
- LYRM1 (LYR motif containing 1)
- APOE (apolipoprotein E)
- ESR1 (estrogen receptor 1)
- SLC27A3 (solute carrier family 27 member 3)
- CDHR1 (cadherin related family member 1)
- GMPPA (GDP-mannose pyrophosphorylase A)
- GRM1 (glutamate metabotropic receptor 1)
- CALM3 (calmodulin 3)
- C2orf68 (chromosome 2 open reading frame 68)
- BRCA2 (BRCA2 DNA repair associated)
- GPC1 (glypican 1)
- ANKRD12 (ankyrin repeat domain 12)
- ANKRA2 (ankyrin repeat family A member 2)
- CLN3 (CLN3 lysosomal/endosomal transmembrane protein, battenin)
- DTL (denticleless E3 ubiquitin protein ligase adapter)
- MAP2K4 (mitogen-activated protein kinase kinase 4)
- ASRGL1 (asparaginase and isoaspartyl peptidase 1)
- APBB2 (amyloid beta precursor protein binding family B member 2)
- ZNF586 (zinc finger protein 586)
- B3GALT1 (beta-1,3-galactosyltransferase 1)
- APEH (acylaminoacyl-peptide hydrolase)
- MBNL2 (muscleblind like splicing regulator 2)
- AASS (aminoadipate-semialdehyde synthase)
- EP300 (EP300 lysine acetyltransferase)
- IGHM (immunoglobulin heavy constant mu)
- STK25 (serine/threonine kinase 25)
- AKAP9 (A-kinase anchoring protein 9)
- AMZ2 (archaelysin family metallopeptidase 2)
- ERGIC3 (ERGIC and golgi 3)
- HNF4G (hepatocyte nuclear factor 4 gamma)
- UBE2C (ubiquitin conjugating enzyme E2 C)
- AP2S1 (adaptor related protein complex 2 subunit sigma 1)
- HSPH1 (heat shock protein family H (Hsp110) member 1)
- RITA1 (RBPJ interacting and tubulin associated 1)
- CASKIN2 (CASK interacting protein 2)
- TBC1D1 (TBC1 domain family member 1)
- TCP11L1 (t-complex 11 like 1)
- ABCA1 (ATP binding cassette subfamily A member 1)
- DBH (dopamine beta-hydroxylase)
- SH3BP5 (SH3 domain binding protein 5)
- TMEM258 (transmembrane protein 258)
- CEP97 (centrosomal protein 97)
- RNF34 (ring finger protein 34)
- MELK (maternal embryonic leucine zipper kinase)
- ADH5 (alcohol dehydrogenase 5 (class III), chi polypeptide)
- CCL25 (C-C motif chemokine ligand 25)
- ERLIN1 (ER lipid raft associated 1)
- CLDN7 (claudin 7)
- UBQLN2 (ubiquilin 2)
- ABAT (4-aminobutyrate aminotransferase)
- AMT (aminomethyltransferase)
- CD81 (CD81 molecule)
- CCR9 (C-C motif chemokine receptor 9)
- CAT (catalase)
- LAMA3 (laminin subunit alpha 3)
- PKP3 (plakophilin 3)
- ALDOB (aldolase, fructose-bisphosphate B)
- LOC389906
- GRN (granulin precursor)
- SMC1A (structural maintenance of chromosomes 1A)
- BATF (basic leucine zipper ATF-like transcription factor)
- CHD1L (chromodomain helicase DNA binding protein 1 like)
- ASB4 (ankyrin repeat and SOCS box containing 4)
- DICER1 (dicer 1, ribonuclease III)
- PTK2B (protein tyrosine kinase 2 beta)

Down-regulated or lower (52):
AKAP13 ALDOC ALG8 AOX1 ATP2A3 ATXN2L BAZ2A BLNK BLOC1S1 CCDC33 CCDC40 CCR1 CD6 CGREF1 CH25H CMPK1 CPNE3 CPSF7 CUL5 DCP1A DENR DPT DSN1 DYRK1B ENTREP3
GABBR2 GPR161 GRIK1 H4C4 HESX1 IL1R1 ITGA7 KLHL26 MARS1 MNAT1 MTCL1 NABP2 NUMA1 PLXND1 PUM2 QTGAL SPAG7 TMEM97 TRAPPC6A YRDC ZNF783 ZNF787 ZNF79 ZNF821 ZNHIT2
ZNHIT3 ZNHIT6

Set: CPC006 MCF7 6H-15-deoxy-?12,14-prostaglandin j2-10.0
